LJI308_LS 180
Homo sapiens, Harmonizome dataset Tahoe Therapeutics Tahoe 100M Perturbation Atlas

LJI308 perturbation in LS 180 cell line (Tahoe Therapeutics)

Set type: drug perturbation
Association: gene-drug perturbation associations by differential expression of gene following drug perturbation
Measurement: gene expression by RNA-seq

Increased expression (100):
- HSP90B1 (heat shock protein 90 beta family member 1)
- AHNAK (AHNAK nucleoprotein)
- FAT1 (FAT atypical cadherin 1)
- RPS12 (ribosomal protein S12)
- LDHA (lactate dehydrogenase A)
- EXT1 (exostosin glycosyltransferase 1)
- TPT1 (tumor protein, translationally-controlled 1)
- HSPA5 (heat shock protein family A (Hsp70) member 5)
- CALR (calreticulin)
- SPTBN1 (spectrin beta, non-erythrocytic 1)
- SLC12A2 (solute carrier family 12 member 2)
- MYO1E (myosin IE)
- PTPRK (protein tyrosine phosphatase receptor type K)
- HNRNPA2B1 (heterogeneous nuclear ribonucleoprotein A2/B1)
- FTL (ferritin light chain)
- KLF5 (KLF transcription factor 5)
- ASPH (aspartate beta-hydroxylase)
- LMO7 (LIM domain 7)
- RPS8 (ribosomal protein S8)
- RPS3 (ribosomal protein S3)
- MBNL1 (muscleblind like splicing regulator 1)
- GMDS (GDP-mannose 4,6-dehydratase)
- VCL (vinculin)
- RPL37A (ribosomal protein L37a)
- HSP90AA1 (heat shock protein 90 alpha family class A member 1)
- MUC13 (mucin 13, cell surface associated)
- ZSWIM6 (zinc finger SWIM-type containing 6)
- EGFR (epidermal growth factor receptor)
- NPM1 (nucleophosmin 1)
- CD55 (CD55 molecule (Cromer blood group))
- RPL4 (ribosomal protein L4)
- AGAP1 (ArfGAP with GTPase domain, ankyrin repeat and PH domain 1)
- HSPA8 (heat shock protein family A (Hsp70) member 8)
- PDLIM5 (PDZ and LIM domain 5)
- SPTAN1 (spectrin alpha, non-erythrocytic 1)
- ENO1 (enolase 1)
- NAB1 (NGFI-A binding protein 1)
- MYL6 (myosin light chain 6)
- HSP90AB1 (heat shock protein 90 alpha family class B member 1)
- MYH9 (myosin heavy chain 9)
- RPS27A (ribosomal protein S27a)
- PTPRB (protein tyrosine phosphatase receptor type B)
- RPL26 (ribosomal protein L26)
- DYNC1H1 (dynein cytoplasmic 1 heavy chain 1)
- TTC3 (tetratricopeptide repeat domain 3)
- INTS6 (integrator complex subunit 6)
- MACF1 (microtubule actin crosslinking factor 1)
- SLC38A2 (solute carrier family 38 member 2)
- NEBL (nebulette)
- PPP3CA (protein phosphatase 3 catalytic subunit alpha)
- LGR4 (leucine rich repeat containing G protein-coupled receptor 4)
- LPP (LIM domain containing preferred translocation partner in lipoma)
- PITPNC1 (phosphatidylinositol transfer protein cytoplasmic 1)
- RPL31 (ribosomal protein L31)
- ERRFI1 (ERBB receptor feedback inhibitor 1)
- MYO5B (myosin VB)
- GFPT1 (glutamine--fructose-6-phosphate transaminase 1)
- MT2A (metallothionein 2A)
- SLCO1B3-SLCO1B7 (SLCO1B3-SLCO1B7 readthrough)
- CANX (calnexin)
- TJP1 (tight junction protein 1)
- HERPUD1 (homocysteine inducible ER protein with ubiquitin like domain 1)
- HIVEP2 (HIVEP zinc finger 2)
- RPL9 (ribosomal protein L9)
- ATP2B1 (ATPase plasma membrane Ca2+ transporting 1)
- GBE1 (1,4-alpha-glucan branching enzyme 1)
- ATXN1 (ataxin 1)
- CCSER1 (coiled-coil serine rich protein 1)
- TPM4 (tropomyosin 4)
- SOX9 (SRY-box transcription factor 9)
- PGK1 (phosphoglycerate kinase 1)
- SMYD3 (SET and MYND domain containing 3)
- PARD3B (par-3 family cell polarity regulator beta)
- POF1B (POF1B actin binding protein)
- PCBP2 (poly(rC) binding protein 2)
- FHIT (fragile histidine triad diadenosine triphosphatase)
- RPL7 (ribosomal protein L7)
- FBXO11 (F-box protein 11)
- RPL7A (ribosomal protein L7a)
- HERC4 (HECT and RLD domain containing E3 ubiquitin protein ligase 4)
- PSD3 (pleckstrin and Sec7 domain containing 3)
- SRRM2 (serine/arginine repetitive matrix 2)
- SVIL (supervillin)
- NFAT5 (nuclear factor of activated T cells 5)
- PATJ (PATJ crumbs cell polarity complex component)
- KTN1 (kinectin 1)
- CRIM1 (cysteine rich transmembrane BMP regulator 1)
- RPL27 (ribosomal protein L27)
- PRG2 (proteoglycan 2, pro eosinophil major basic protein)
- AKAP13 (A-kinase anchoring protein 13)
- PDE4D (phosphodiesterase 4D)
- MPRIP (myosin phosphatase Rho interacting protein)
- APLP2 (amyloid beta precursor like protein 2)
- PDIA4 (protein disulfide isomerase family A member 4)
- SEL1L (SEL1L adaptor subunit of SYVN1 ubiquitin ligase)
- SQSTM1 (sequestosome 1)
- RPS27 (ribosomal protein S27)
- MARCHF3 (membrane associated ring-CH-type finger 3)
- PPP1R15A (protein phosphatase 1 regulatory subunit 15A)
- EIF4A2 (eukaryotic translation initiation factor 4A2)

Decreased expression (100):
- PTMA (prothymosin alpha)
- GAPDH (glyceraldehyde-3-phosphate dehydrogenase)
- MUC6 (mucin 6, oligomeric mucus/gel-forming (gene/pseudogene))
- MUC5AC (mucin 5AC, oligomeric mucus/gel-forming)
- TNS4 (tensin 4)
- TMSB10 (thymosin beta 10)
- NPSR1 (neuropeptide S receptor 1)
- MDM2 (MDM2 proto-oncogene)
- S100A6 (S100 calcium binding protein A6)
- FTH1 (ferritin heavy chain 1)
- TNFRSF10B (TNF receptor superfamily member 10b)
- SLC7A11 (solute carrier family 7 member 11)
- RPL34 (ribosomal protein L34)
- GOLGA4 (golgin A4)
- HMGA1 (high mobility group AT-hook 1)
- HMGB1 (high mobility group box 1)
- PRSS3 (serine protease 3)
- RNF43 (ring finger protein 43)
- KDM7A (lysine demethylase 7A)
- TFF3 (trefoil factor 3)
- FERMT1 (FERM domain containing kindlin 1)
- PPP2R2A (protein phosphatase 2 regulatory subunit Balpha)
- HSPD1 (heat shock protein family D (Hsp60) member 1)
- USP3 (ubiquitin specific peptidase 3)
- RPL35A (ribosomal protein L35a)
- ANXA2 (annexin A2)
- GCC2 (GRIP and coiled-coil domain containing 2)
- MUC17 (mucin 17, cell surface associated)
- CALB1 (calbindin 1)
- SERPINB1 (serpin family B member 1)
- PTBP3 (polypyrimidine tract binding protein 3)
- H1-0 (H1.0 linker histone)
- NALF1 (NALCN channel auxiliary factor 1)
- SLC35A3 (solute carrier family 35 member A3)
- ATP5F1B (ATP synthase F1 subunit beta)
- KIF5B (kinesin family member 5B)
- DERA (deoxyribose-phosphate aldolase)
- PTPRR (protein tyrosine phosphatase receptor type R)
- STRN3 (striatin 3)
- CBX3 (chromobox 3)
- PHLDA1 (pleckstrin homology like domain family A member 1)
- MUC2 (mucin 2, oligomeric mucus/gel-forming)
- TXNIP (thioredoxin interacting protein)
- CCND1 (cyclin D1)
- ITGB4 (integrin subunit beta 4)
- PNISR (PNN interacting serine and arginine rich protein)
- FOSL1 (FOS like 1, AP-1 transcription factor subunit)
- GPRC5A (G protein-coupled receptor class C group 5 member A)
- UBA6 (ubiquitin like modifier activating enzyme 6)
- TMEM123 (transmembrane protein 123)
- CENPF (centromere protein F)
- VDR (vitamin D receptor)
- GPA33 (glycoprotein A33)
- WDR43 (WD repeat domain 43)
- ETNK1 (ethanolamine kinase 1)
- TXNRD1 (thioredoxin reductase 1)
- SCAF11 (SR-related CTD associated factor 11)
- CAPZA1 (capping actin protein of muscle Z-line subunit alpha 1)
- SETD5 (SET domain containing 5)
- RREB1 (ras responsive element binding protein 1)
- RFX7 (regulatory factor X7)
- FUT8 (fucosyltransferase 8)
- ACTN4 (actinin alpha 4)
- NUCKS1 (nuclear casein kinase and cyclin dependent kinase substrate 1)
- SLC20A1 (solute carrier family 20 member 1)
- POTEF (POTE ankyrin domain family member F)
- DEK (DEK proto-oncogene)
- PTPN12 (protein tyrosine phosphatase non-receptor type 12)
- MATR3 (matrin 3)
- PPARG (peroxisome proliferator activated receptor gamma)
- CENPE (centromere protein E)
- MMP12 (matrix metallopeptidase 12)
- KLF3 (KLF transcription factor 3)
- FOS (Fos proto-oncogene, AP-1 transcription factor subunit)
- NF1 (neurofibromin 1)
- LBR (lamin B receptor)
- GPHN (gephyrin)
- EHF (ETS homologous factor)
- ABHD17C (abhydrolase domain containing 17C, depalmitoylase)
- KLK10 (kallikrein related peptidase 10)
- ZFR (zinc finger RNA binding protein)
- TM9SF3 (transmembrane 9 superfamily member 3)
- TGFBR2 (transforming growth factor beta receptor 2)
- AVL9 (AVL9 cell migration associated)
- NRN1 (neuritin 1)
- NOP58 (NOP58 ribonucleoprotein)
- HSD17B12 (hydroxysteroid 17-beta dehydrogenase 12)
- WASF2 (WASP family member 2)
- PTBP2 (polypyrimidine tract binding protein 2)
- SPRED1 (sprouty related EVH1 domain containing 1)
- MYL12B (myosin light chain 12B)
- B4GALT5 (beta-1,4-galactosyltransferase 5)
- THOC2 (THO complex subunit 2)
- MAP3K2 (mitogen-activated protein kinase kinase kinase 2)
- ARID2 (AT-rich interaction domain 2)
- ZNF292 (zinc finger protein 292)
- GPCPD1 (glycerophosphocholine phosphodiesterase 1)
- RPS15 (ribosomal protein S15)
- DSG2 (desmoglein 2)
- IGFBP4 (insulin like growth factor binding protein 4)
